# Genes Up-Regulated In Cysteamine Treated STHdhQ111 Vs Control GSE129143

Organism: Mus musculus
Source: Enrichr library HDSigDB Mouse 2021
Set type: gene signatures collected for Huntington's disease research
Resource: https://www.hdinhd.org/

Genes (114):
Bcap31, Naca, Hoxb8, Cdc26, Mmp19, Anp32b, Cavin3, Ddit4, Vamp5, Atxn10, Kcnn4, Kcnq1ot1, Ppp1r18, Gsto1, Eola1, Bax, Tmbim4, Egr3, Ssu72, Ppib, Mrpl54, Ass1, Ier3, Fam229b, Dnajc9,
F3, Cdc16, Insyn1, Cd80, Emp3, Mtap, Ctsl, Luc7l3, Siva1, Crip2, Rps16, Tmem265, Fxyd5, Mterf4, Alg5, Baiap2, Ptp4a3, Fth1, Brix1, Asf1a, Lgals1, Pparg, Eci1, Hnrnpa1, Nsrp1,
Dtd2, Cox8a, Tagln2, Tmed1, Rpl10a, Comt, Nudt9, Pgrmc1, Pdlim7, Vim, Cdc34, Haus7, Ndufab1, Slc29a1, Hnrnpa3, Fetub, Cdk2ap2, Il1rn, Tmem134, Prdx6, Fosl1, Plaur, Spp1, Nqo1, Llph,
Pdgfa, Mrps6, Rps19, Ppia, Igfbp3, Ramp3, Anp32a, Gstp1, Eno3, Cyb5a, Blvrb, Esd, Ly96, Gsdme, Rbm25, Banf1, Kat8, Eef1akmt4, Gja1, Ggnbp2, Mphosph8, Mgst2, Cd81, Ngf, Fahd1,
Dad1, Vps25, Ccno, Mfap5, Btg1, Gdf15, Bnip1, Pcdhgc4, Ankrd12, Gstm2, Efemp2, Eif3d, Elob, Pcolce

Study: GSE129143
